Organism: Homo sapiens
Source: Enrichr library LINCS L1000 Chem Pert
Set type: genes differentially expressed after treatment with a drug or compound
Resource: https://clue.io/

Up-regulated or higher (18):
BNC2, CDHR1, CEP97, SYNGR3, MISP, CD209, CDH15, PTK2B, ERLIN1, APBB2, PROS1, CD47, ERGIC3, ABCA6, POLD4, AMDHD2, XBP1, EP300

Down-regulated or lower (33):
AKT1, AURKA, BCAR3, BCL6, CDC16, CDKN2D, CLIP1, CR2, FXYD3, KCNJ12, NFIL3, NPEPL1, NQO2, PLSCR2, REEP4, RPA1, RPL18, RRP1B, SLC29A1, SLC3A2, SOD2, SOX11, SPINK2, TCP10L3, ZNF783,
ZNF787, ZNF79, ZNHIT2, ZNHIT3, ZNHIT6, ZSCAN12, ZSCAN16, ZYX

Set: CPC006 HCC515 24H-necrostatin-1-160.0
